# CPC008 A375 24H-ncgc00184834-01-10.0

Organism: Homo sapiens
Source: Enrichr library LINCS L1000 Chem Pert
Set type: genes differentially expressed after treatment with a drug or compound
Resource: https://clue.io/

Up-regulated or higher (114):
- ACTB (actin beta)
- ADA (adenosine deaminase)
- ADAP2 (ArfGAP with dual PH domains 2)
- ADRA1A (adrenoceptor alpha 1A)
- ADSL (adenylosuccinate lyase)
- AKAP13 (A-kinase anchoring protein 13)
- ALG12 (ALG12 alpha-1,6-mannosyltransferase)
- APOBEC3A (apolipoprotein B mRNA editing enzyme catalytic subunit 3A)
- APOE (apolipoprotein E)
- ARMH3 (armadillo like helical domain containing 3)
- ARSD (arylsulfatase D)
- ATP2B1 (ATPase plasma membrane Ca2+ transporting 1)
- ATXN2L (ataxin 2 like)
- AURKA (aurora kinase A)
- BAP1 (BRCA1 associated deubiquitinase 1)
- BTF3P11 (basic transcription factor 3 pseudogene 11)
- C11orf71 (chromosome 11 open reading frame 71)
- CALHM2 (calcium homeostasis modulator family member 2)
- CAPG (capping actin protein, gelsolin like)
- CBX8 (chromobox 8)
- CCDC59 (coiled-coil domain containing 59)
- CCHCR1 (coiled-coil alpha-helical rod protein 1)
- CCL8 (C-C motif chemokine ligand 8)
- CCNA1 (cyclin A1)
- CCND2 (cyclin D2)
- CD4 (CD4 molecule)
- CD40 (CD40 molecule)
- CDC20 (cell division cycle 20)
- CDC40 (cell division cycle 40)
- CDC45 (cell division cycle 45)
- CDKN1C (cyclin dependent kinase inhibitor 1C)
- CEP104 (centrosomal protein 104)
- CEP72 (centrosomal protein 72)
- CHMP6 (charged multivesicular body protein 6)
- CIAPIN1 (cytokine induced apoptosis inhibitor 1)
- COCH (cochlin)
- COLEC12 (collectin subfamily member 12)
- COLQ (collagen like tail subunit of asymmetric acetylcholinesterase)
- CRK (CRK proto-oncogene, adaptor protein)
- DCAF7 (DDB1 and CUL4 associated factor 7)
- DDX31 (DEAD-box helicase 31)
- DLGAP2 (DLG associated protein 2)
- DSTNP2 (DSTN pseudogene 2)
- DUSP22 (dual specificity phosphatase 22)
- ECH1 (enoyl-CoA hydratase 1)
- EDA (ectodysplasin A)
- EDEM2 (ER degradation enhancing alpha-mannosidase like protein 2)
- EGFR (epidermal growth factor receptor)
- EI24 (EI24 autophagy associated transmembrane protein)
- ELK1 (ETS transcription factor ELK1)
- ENDOU (endonuclease, poly(U) specific)
- EPHB2 (EPH receptor B2)
- ETV2 (ETS variant transcription factor 2)
- FAM107A (family with sequence similarity 107 member A)
- FOXC2 (forkhead box C2)
- GDF10 (growth differentiation factor 10)
- GNL3L (G protein nucleolar 3 like)
- GOLGA2 (golgin A2)
- GULP1 (GULP PTB domain containing engulfment adaptor 1)
- H2BC8 (H2B clustered histone 8)
- HEMK1 (HemK methyltransferase 1, mitochondrial release factors N(5)-glutamine)
- HSPA1L (heat shock protein family A (Hsp70) member 1 like)
- HTR3A (5-hydroxytryptamine receptor 3A)
- HTR5A (5-hydroxytryptamine receptor 5A)
- IDH1 (isocitrate dehydrogenase (NADP(+)) 1)
- IDH2 (isocitrate dehydrogenase (NADP(+)) 2)
- IFNGR1 (interferon gamma receptor 1)
- IFT74 (intraflagellar transport 74)
- IGKC (immunoglobulin kappa constant)
- IL16 (interleukin 16)
- KAT8 (lysine acetyltransferase 8)
- KAZALD1 (Kazal type serine peptidase inhibitor domain 1)
- KBTBD2 (kelch repeat and BTB domain containing 2)
- KCNK5 (potassium two pore domain channel subfamily K member 5)
- KCNN4 (potassium calcium-activated channel subfamily N member 4)
- KHSRP (KH-type splicing regulatory protein)
- KIAA0509
- KIF18B (kinesin family member 18B)
- MAP2K2 (mitogen-activated protein kinase kinase 2)
- MEIS3P1 (Meis homeobox 3 pseudogene 1)
- MFNG (MFNG O-fucosylpeptide 3-beta-N-acetylglucosaminyltransferase)
- MSX1 (msh homeobox 1)
- MTMR7 (myotubularin related protein 7)
- MYBL2 (MYB proto-oncogene like 2)
- NASP (nuclear autoantigenic sperm protein)
- NBR1 (NBR1 autophagy cargo receptor)
- NCR3 (natural cytotoxicity triggering receptor 3)
- NPM1 (nucleophosmin 1)
- NR1H2 (nuclear receptor subfamily 1 group H member 2)
- OAT (ornithine aminotransferase)
- OGFRL1 (opioid growth factor receptor like 1)
- OLFML2B (olfactomedin like 2B)
- OSGIN1 (oxidative stress induced growth inhibitor 1)
- P4HA2 (prolyl 4-hydroxylase subunit alpha 2)
- PKP3 (plakophilin 3)
- PNP (purine nucleoside phosphorylase)
- POU5F1P4 (POU class 5 homeobox 1 pseudogene 4)
- PRCP (prolylcarboxypeptidase)
- PRG4 (proteoglycan 4)
- PRPF18 (pre-mRNA processing factor 18)
- PRR14 (proline rich 14)
- PSMA7 (proteasome 20S subunit alpha 7)
- PTMA (prothymosin alpha)
- PTPRO (protein tyrosine phosphatase receptor type O)
- RAD50 (RAD50 double strand break repair protein)
- RBM6 (RNA binding motif protein 6)
- RBPMS (RNA binding protein, mRNA processing factor)
- STAT3 (signal transducer and activator of transcription 3)
- STK38 (serine/threonine kinase 38)
- SULT1E1 (sulfotransferase family 1E member 1)
- TAF1A (TATA-box binding protein associated factor, RNA polymerase I subunit A)
- UBQLN2 (ubiquilin 2)
- XK (X-linked Kx blood group antigen, Kell and VPS13A binding protein)
- ZWINT (ZW10 interacting kinetochore protein)

Down-regulated or lower (134):
- SATB1 (SATB homeobox 1)
- EGFR (epidermal growth factor receptor)
- CASP2 (caspase 2)
- BBIP1 (BBSome interacting protein 1)
- FBXW7 (F-box and WD repeat domain containing 7)
- STAT5B (signal transducer and activator of transcription 5B)
- ATP6V1D (ATPase H+ transporting V1 subunit D)
- CACNG2 (calcium voltage-gated channel auxiliary subunit gamma 2)
- DPY19L2P2 (DPY19L2 pseudogene 2)
- ANKLE2 (ankyrin repeat and LEM domain containing 2)
- ETF1 (eukaryotic translation termination factor 1)
- GPR25 (G protein-coupled receptor 25)
- GFI1B (growth factor independent 1B transcriptional repressor)
- TBKBP1 (TBK1 binding protein 1)
- GRID2 (glutamate ionotropic receptor delta type subunit 2)
- DEGS1 (delta 4-desaturase, sphingolipid 1)
- CACNG1 (calcium voltage-gated channel auxiliary subunit gamma 1)
- EML3 (EMAP like 3)
- CCL18 (C-C motif chemokine ligand 18)
- RRP8 (ribosomal RNA processing 8)
- HSPG2 (heparan sulfate proteoglycan 2)
- GABPB1 (GA binding protein transcription factor subunit beta 1)
- PEBP1 (phosphatidylethanolamine binding protein 1)
- SSTR4 (somatostatin receptor 4)
- CD69 (CD69 molecule)
- SNCA (synuclein alpha)
- BMP1 (bone morphogenetic protein 1)
- EHMT1 (euchromatic histone lysine methyltransferase 1)
- RAB3A (RAB3A, member RAS oncogene family)
- NPRL3 (NPR3 like, GATOR1 complex subunit)
- BRINP3 (BMP/retinoic acid inducible neural specific 3)
- AASDHPPT (aminoadipate-semialdehyde dehydrogenase-phosphopantetheinyl transferase)
- LHCGR (luteinizing hormone/choriogonadotropin receptor)
- PIK3R3 (phosphoinositide-3-kinase regulatory subunit 3)
- CPS1 (carbamoyl-phosphate synthase 1)
- HAUS6 (HAUS augmin like complex subunit 6)
- NOP14-AS1 (NOP14 antisense RNA 1)
- HMGCS1 (3-hydroxy-3-methylglutaryl-CoA synthase 1)
- CRB1 (crumbs cell polarity complex component 1)
- ANKRD2 (ankyrin repeat domain 2)
- KNOP1 (lysine rich nucleolar protein 1)
- BCL10 (BCL10 immune signaling adaptor)
- CRYBB1 (crystallin beta B1)
- CES3 (carboxylesterase 3)
- CDK7 (cyclin dependent kinase 7)
- AKT1 (AKT serine/threonine kinase 1)
- CAPN1 (calpain 1)
- ATG2B (autophagy related 2B)
- INTS15 (integrator complex subunit 15)
- GML (glycosylphosphatidylinositol anchored molecule like)
- HADHB (hydroxyacyl-CoA dehydrogenase trifunctional multienzyme complex subunit beta)
- GOLGA2 (golgin A2)
- DNPH1 (2'-deoxynucleoside 5'-phosphate N-hydrolase 1)
- GPRC5B (G protein-coupled receptor class C group 5 member B)
- DRAP1 (DR1 associated protein 1)
- BMAL1 (basic helix-loop-helix ARNT like 1)
- TXNL4B (thioredoxin like 4B)
- CD1E (CD1e molecule)
- GK (glycerol kinase)
- CD84 (CD84 molecule)
- KIFBP (kinesin family binding protein)
- ASTN1 (astrotactin 1)
- CCL5 (C-C motif chemokine ligand 5)
- FOXG1 (forkhead box G1)
- DDX3X (DEAD-box helicase 3 X-linked)
- FN1 (fibronectin 1)
- SOS2 (SOS Ras/Rho guanine nucleotide exchange factor 2)
- CDHR5 (cadherin related family member 5)
- SMYD3 (SET and MYND domain containing 3)
- CBFA2T2 (CBFA2/RUNX1 partner transcriptional co-repressor 2)
- OXCT1 (3-oxoacid CoA-transferase 1)
- ADCY2 (adenylate cyclase 2)
- CDH18 (cadherin 18)
- CCDC92 (coiled-coil domain containing 92)
- PTPN1 (protein tyrosine phosphatase non-receptor type 1)
- CDC14A (cell division cycle 14A)
- RETREG2 (reticulophagy regulator family member 2)
- ARRB2 (arrestin beta 2)
- EIF2B3 (eukaryotic translation initiation factor 2B subunit gamma)
- TIMM17B (translocase of inner mitochondrial membrane 17B)
- ADAM5 (ADAM metallopeptidase domain 5 (pseudogene))
- ELMO1 (engulfment and cell motility 1)
- FLT1 (fms related receptor tyrosine kinase 1)
- CD40 (CD40 molecule)
- CENPA (centromere protein A)
- PIGB (phosphatidylinositol glycan anchor biosynthesis class B)
- COMMD4 (COMM domain containing 4)
- CIB2 (calcium and integrin binding family member 2)
- DYNLT3 (dynein light chain Tctex-type 3)
- ELAVL4 (ELAV like RNA binding protein 4)
- DAXX (death domain associated protein)
- GP2 (glycoprotein 2)
- ARHGEF40 (Rho guanine nucleotide exchange factor 40)
- H2AC6 (H2A clustered histone 6)
- LINC00574 (long independently transcribed non-coding RNA 574)
- CDKL5 (cyclin dependent kinase like 5)
- TRAPPC13 (trafficking protein particle complex subunit 13)
- THAP11 (THAP domain containing 11)
- TOR1A (torsin family 1 member A)
- GPATCH3 (G-patch domain containing 3)
- DNAI2 (dynein axonemal intermediate chain 2)
- ASS1 (argininosuccinate synthase 1)
- RAB27A (RAB27A, member RAS oncogene family)
- DLD (dihydrolipoamide dehydrogenase)
- EIF4EBP1 (eukaryotic translation initiation factor 4E binding protein 1)
- GPX7 (glutathione peroxidase 7)
- DUSP3 (dual specificity phosphatase 3)
- CPLANE1 (ciliogenesis and planar polarity effector complex subunit 1)
- MROH9 (maestro heat like repeat family member 9)
- NTRK2 (neurotrophic receptor tyrosine kinase 2)
- NRXN2 (neurexin 2)
- GTF2A2 (general transcription factor IIA subunit 2)
- DGKA (diacylglycerol kinase alpha)
- BMP5 (bone morphogenetic protein 5)
- DLGAP4 (DLG associated protein 4)
- CNOT4 (CCR4-NOT transcription complex subunit 4)
- BNC1 (basonuclin zinc finger protein 1)
- CASKIN2 (CASK interacting protein 2)
- ADAM10 (ADAM metallopeptidase domain 10)
- BDH1 (3-hydroxybutyrate dehydrogenase 1)
- APAF1 (apoptotic peptidase activating factor 1)
- UBE3C (ubiquitin protein ligase E3C)
- EBP (EBP cholestenol delta-isomerase)
- CDKN2D (cyclin dependent kinase inhibitor 2D)
- ADCY1 (adenylate cyclase 1)
- ACTB (actin beta)
- ASB1 (ankyrin repeat and SOCS box containing 1)
- FGFR3 (fibroblast growth factor receptor 3)
- ADRB2 (adrenoceptor beta 2)
- ASPH (aspartate beta-hydroxylase)
- PSME2 (proteasome activator subunit 2)
- SH3BP5 (SH3 domain binding protein 5)
- ABHD2 (abhydrolase domain containing 2, acylglycerol lipase)
- SOCS2 (suppressor of cytokine signaling 2)
